Topotecan (hydrochloride)_A549
Homo sapiens, Harmonizome dataset Tahoe Therapeutics Tahoe 100M Perturbation Atlas

Topotecan (hydrochloride) perturbation in A549 cell line (Tahoe Therapeutics)

Set type: drug perturbation
Association: gene-drug perturbation associations by differential expression of gene following drug perturbation
Measurement: gene expression by RNA-seq

Increased expression (100):
- MDM2 (MDM2 proto-oncogene)
- FTH1 (ferritin heavy chain 1)
- SMAD3 (SMAD family member 3)
- SERPINE1 (serpin family E member 1)
- SPTBN1 (spectrin beta, non-erythrocytic 1)
- EEF2 (eukaryotic translation elongation factor 2)
- TNIP1 (TNFAIP3 interacting protein 1)
- BHLHE40 (basic helix-loop-helix family member e40)
- RNF213 (ring finger protein 213)
- PLEC (plectin)
- PTPRJ (protein tyrosine phosphatase receptor type J)
- MYH9 (myosin heavy chain 9)
- PTMA (prothymosin alpha)
- FLNA (filamin A)
- C1D (C1D nuclear receptor corepressor)
- HELZ (helicase with zinc finger)
- TMSB4X (thymosin beta 4 X-linked)
- SRRM2 (serine/arginine repetitive matrix 2)
- ADAM17 (ADAM metallopeptidase domain 17)
- SUPT5H (SPT5 homolog, DSIF elongation factor subunit)
- DDIT4 (DNA damage inducible transcript 4)
- USP3 (ubiquitin specific peptidase 3)
- DDB2 (damage specific DNA binding protein 2)
- FDXR (ferredoxin reductase)
- XPC (XPC complex subunit, DNA damage recognition and repair factor)
- ACTN4 (actinin alpha 4)
- COL7A1 (collagen type VII alpha 1 chain)
- ANKRD11 (ankyrin repeat domain 11)
- EIF3A (eukaryotic translation initiation factor 3 subunit A)
- HSP90AB1 (heat shock protein 90 alpha family class B member 1)
- TNFAIP2 (TNF alpha induced protein 2)
- ZNFX1 (zinc finger NFX1-type containing 1)
- PTPRF (protein tyrosine phosphatase receptor type F)
- WDR43 (WD repeat domain 43)
- CMIP (c-Maf inducing protein)
- GNPDA1 (glucosamine-6-phosphate deaminase 1)
- TRIO (trio Rho guanine nucleotide exchange factor)
- ABTB2 (ankyrin repeat and BTB domain containing 2)
- POLR2A (RNA polymerase II subunit A)
- SUPT6H (SPT6 homolog, histone chaperone and transcription elongation factor)
- IGF1R (insulin like growth factor 1 receptor)
- DNAJC5 (DnaJ heat shock protein family (Hsp40) member C5)
- EIF4B (eukaryotic translation initiation factor 4B)
- PPP1R15A (protein phosphatase 1 regulatory subunit 15A)
- RB1CC1 (RB1 inducible coiled-coil 1)
- TNFRSF10B (TNF receptor superfamily member 10b)
- ADM (adrenomedullin)
- NUP58 (nucleoporin 58)
- RPL7A (ribosomal protein L7a)
- RPL3 (ribosomal protein L3)
- FLNB (filamin B)
- CALU (calumenin)
- RBPJ (recombination signal binding protein for immunoglobulin kappa J region)
- UBR4 (ubiquitin protein ligase E3 component n-recognin 4)
- YBX3 (Y-box binding protein 3)
- PSME4 (proteasome activator subunit 4)
- CCNL1 (cyclin L1)
- PRPF8 (pre-mRNA processing factor 8)
- BCL2L1 (BCL2 like 1)
- FMNL2 (formin like 2)
- LTBP4 (latent transforming growth factor beta binding protein 4)
- CASC3 (CASC3 exon junction complex subunit)
- NPM1 (nucleophosmin 1)
- ACTG1 (actin gamma 1)
- TNS1 (tensin 1)
- KMT2E (lysine methyltransferase 2E (inactive))
- EEF1G (eukaryotic translation elongation factor 1 gamma)
- AHNAK2 (AHNAK nucleoprotein 2)
- MAP2K1 (mitogen-activated protein kinase kinase 1)
- PPP2R2A (protein phosphatase 2 regulatory subunit Balpha)
- TPM3 (tropomyosin 3)
- MYOF (myoferlin)
- TFG (trafficking from ER to golgi regulator)
- PMM2 (phosphomannomutase 2)
- ESYT2 (extended synaptotagmin 2)
- UBR5 (ubiquitin protein ligase E3 component n-recognin 5)
- RPL18 (ribosomal protein L18)
- BAZ2A (bromodomain adjacent to zinc finger domain 2A)
- HDGF (heparin binding growth factor)
- GNA13 (G protein subunit alpha 13)
- CRIM1 (cysteine rich transmembrane BMP regulator 1)
- EHBP1L1 (EH domain binding protein 1 like 1)
- FAM13A (family with sequence similarity 13 member A)
- BTAF1 (B-TFIID TATA-box binding protein associated factor 1)
- TAF15 (TATA-box binding protein associated factor 15)
- MINK1 (misshapen like kinase 1)
- GOLGA4 (golgin A4)
- ZFAND3 (zinc finger AN1-type containing 3)
- OPTN (optineurin)
- DDX5 (DEAD-box helicase 5)
- HNRNPUL1 (heterogeneous nuclear ribonucleoprotein U like 1)
- AHNAK (AHNAK nucleoprotein)
- DYNC1H1 (dynein cytoplasmic 1 heavy chain 1)
- RAD23B (RAD23 nucleotide excision repair protein B)
- EIF4H (eukaryotic translation initiation factor 4H)
- STAT1 (signal transducer and activator of transcription 1)
- VEZT (vezatin, adherens junctions transmembrane protein)
- SPAG9 (sperm associated antigen 9)
- MAFK (MAF bZIP transcription factor K)
- CLTC (clathrin heavy chain)

Decreased expression (100):
PDE4D GAPDH AKAP12 KYNU VIM EFNA5 TMSB10 STC1 RPLP1 NDRG1 TM4SF1 PITPNC1 FNDC3B ASPH PDE10A VCL PLOD2 ARHGAP26 DOCK5 TPT1 IMMP2L ITGA2 THSD4 ZSWIM6 RPL35A
ELL2 GBE1 EXT1 MAML3 FTL S100A6 ALCAM GPC6 TFPI HSPA5 ZBTB20 ERRFI1 RPLP0 RPS23 EHBP1 RPS16 ERO1A EIF1 RPS6 EGR1 CSGALNACT1 RAI14 UACA IGFBP3 BTG1
RPS8 LDHA DCBLD2 RPL34 VMP1 PHLDB2 KRT81 RPL31 FBXO11 PDLIM5 SP100 HMGA2 RPS13 HERC4 LIMCH1 AUTS2 MT2A RPL23 NRIP1 CD55 ATP2B1 RPS5 ATRX BCAS3 PAPPA
LPP SLC35F3 WWOX SIPA1L3 HSP90B1 JMJD1C RPS24 KPNB1 PRKCA ARL6IP1 RPS29 PHLDA1 EPAS1 INTS6 NCOA7 LRRFIP1 RAD51B CD44 DIAPH2 TBC1D8 DGKD SRGAP1 EGFR SLC38A2 RPL12
